# CPC015 MCF7 6H-flucloxacillin sodium-10.0

Organism: Homo sapiens
Source: Enrichr library LINCS L1000 Chem Pert
Set type: genes differentially expressed after treatment with a drug or compound
Resource: https://clue.io/

Up-regulated or higher (8):
- CASKIN2 (CASK interacting protein 2)
- CCNC (cyclin C)
- CCND2 (cyclin D2)
- ELK4 (ETS transcription factor ELK4)
- IFT122 (intraflagellar transport 122)
- LOC100508797
- ZNF821 (zinc finger protein 821)
- ZNF862 (zinc finger protein 862)

Down-regulated or lower (5):
BBS4, CDC42EP1, CHD7, GM2A, GOLGB1
